# CYB5R3

Organism: Homo sapiens
Source: Harmonizome dataset LINCS L1000 CMAP CRISPR Knockout Consensus Signatures
Set type: gene perturbation
Association: gene-gene associations by differential expression of gene A following perturbation of gene B
Measurement: gene expression by L1000 assay

cytochrome b5 reductase 3. This gene encodes cytochrome b5 reductase, which includes a membrane-bound form in somatic cells (anchored in the endoplasmic reticulum, mitochondrial and other membranes) and a soluble form in erythrocytes. The membrane-bound form exists mainly on the cytoplasmic side of the endoplasmic reticulum and functions in desaturation and elongation of fatty acids, in cholesterol biosynthesis, and in drug metabolism. The erythrocyte form is located in a soluble fraction of circulating erythrocytes and is involved in methemoglobin reduction. The membrane-bound form has both membrane-binding and catalytic domains, while the soluble form has only the catalytic domain. Alternate splicing results in multiple transcript variants. Mutations in this gene cause methemoglobinemias. [provided by RefSeq, Jan 2010] (NCBI Entrez Gene Database, 1727)

Increased expression (250):
PPP1R13B, NEFH, RCBTB2, NVL, RB1, GREB1, DLK1, PEG10, PEG3, TFPI2, WT1, COL9A2, NID2, GALC, DEGS1, ODC1, CASP10, FOLR1, CHP1, CRIP1, FCGBP, OSR2, LCN2, ASS1, SCGB2A1,
HSPA6, LAMP5, LGALS1, MSLN, GUCY2C, UCP2, MSMB, SNHG32, AGR2, CPM, EFNA1, RNASET2, SH3TC1, CXCL3, CYBA, HSPA1A, PDE9A, TSPAN8, PLAAT3, MAL, PAEP, FTH1, TSPAN12, BPHL, CNPY3,
KCNJ16, EVI2A, CXCL1, CLDN3, CLGN, ACP3, TFF1, CCN2, ARHGAP29, ZNF331, ARHGAP6, ASRGL1, CCL20, BEX4, NR4A2, ABCC4, MLF1, ICAM2, RHOF, RGS16, XIC, VNN1, YTHDF1, SELENOW, GULP1,
HOXB6, SLC26A3, CD3D, MDK, PTP4A1, OLFML2A, RNH1, BIK, ZIC1, CHKB, NEFM, YBX3, SGCE, PRKAR2B, CTH, NKX3-1, FRMD4B, BAG3, EZR, LPAR6, KLK11, ZBTB10, MAG, IKZF1, IFRD1,
CTBP2, TOMM20, MAF, HDAC9, HSPB8, KLK3, ATP2B1, ATP5MJ, PLAAT4, HOXD1, VEGFA, FOXL2, KLK2, ESR1, SELE, MYRF, CX3CR1, ADI1, TCP1, FLNC, WASL, FAM107A, HMOX1, TAB2, ABCG1,
SCGB1D2, LIMCH1, BANK1, ID3, MOBP, COLEC11, SERPINB6, AOC1, CSRP2, TCIM, CANT1, RELB, ZFPM2, HSD11B2, HEY1, ENOPH1, MRPS10, MTUS1, BIRC3, DPP4, RHOB, ATP6V1B1, HSPB1, GFAP, PCDH9,
SLC39A4, PTGER2, AMIGO2, NEK3, NINJ2, MAP7, GAS6, SLC38A1, PCP4, ADIRF, DDIT3, PLEKHB2, CEBPG, BHLHE41, GGT1, TRIM8, MAOB, CREM, SEMA3B, STK3, WWTR1, RYBP, SCGB2A2, STC1, MRPL18,
BIRC2, NEU1, PTP4A2, ANGPT2, ITM2C, CAMK2N1, SLC44A4, THBS1, KCNQ1, ZDHHC8BP, LRP4, ENC1, PPFIBP1, PKP2, AKAP12, EIF5A, FAM171A1, TRPM4, COG7, KIF1A, RNF19B, ZNF217, FHOD1, PDGFRA, CLEC2B,
TPPP3, MOG, ABHD11, ELOVL5, ADD3, MXRA7, PPP1R16B, CEBPA, FA2H, HOXD3, MICB, SSPN, ACSM3, NR4A1, P2RX5, NUDT4, AFP, PRAME, PRSS21, GNG11, SMARCB1, KRAS, PFKFB3, MPC1, NAV2,
LGALS3, MAGED2, RGS10, PMAIP1, NUPR1, BUD31, DNAJB1, NID1, FXR1, ARG2, GMPR, TMPRSS2, PNMA8A, ZEB1, CDKN1C, SARAF, LGALS9, GPRC5C, MYB, PARM1, SLC4A4, CSGALNACT1, PHLDA2, SPINT2, SCG5

Decreased expression (250):
S100A8, FABP4, GNAS, SPRR1B, DNAJA3, TLCD3A, CPA3, CHI3L1, S100A2, SERPINB5, KRT6A, S100A9, KRT6B, SPRR3, LYZ, PPL, SPINK1, CSTA, KRT5, COQ8A, ASPN, C1R, SPRR1A, IL1RN, TMEM45A,
SOX11, RPS4Y1, KRT13, SELENOP, HPGD, G0S2, S100A7, ACSL1, KANK1, TNC, SCD5, GSAP, ADH1B, MTCL1, PRDX2, SRSF1, TACSTD2, PERP, ITGBL1, CD59, CYB5A, CEL, LY6D, LCP1, AKR1B10,
SPINK5, C1S, OPHN1, KRT14, PKP1, SELL, GATM, CD36, AQP9, MT1H, ASAP1, GLUL, MCOLN1, PGD, DSG3, PI3, FXYD3, BEX1, MAN2A1, HSD17B2, MT1E, CCL19, DUT, TGM2, F12,
KRT17, ASPH, ELN, TIMP3, KRT23, TCN1, CYP27A1, TP63, RASA4, BMAL2, PAPSS1, MSL1, IMPA2, EREG, GPR87, CTSK, MNDA, MMP7, RAB38, SLC6A14, PLIN1, SIRT3, MREG, GGH, MFAP4,
CTSZ, F5, CEACAM5, XYLT1, TMPRSS11E, FGF13, ATP6V0E2, ADIPOQ, CYP1A2, NES, SPRR2B, ACP6, CRYBG1, CDKN2A, RIPOR2, RAD23B, FRY, CARD8, TMPRSS11D, MMP9, PLSCR1, MCL1, EDNRB, MINDY1, MS4A1,
PRKCB, TTR, CLCA2, IFITM1, KRT16, TNFAIP6, MT2A, AREG, SERPINB3, KRT1, KDM5D, ACTN1, ARHGAP32, GABRP, LPIN1, TNS3, THEM6, CXCL12, ITGA6, S100A12, SVEP1, FGFBP1, CHRDL1, RNF130, HOPX,
EIF1AY, IFITM3, SIAH2, PLBD1, AKAP7, HNRNPA0, GSTT1, ALOX5, SFRP1, ATRX, OAS3, PXDN, SLC16A7, SLC16A2, CYP4F3, RHCG, CYP2C9, CRCT1, FHL1, SLCO4A1, RTL8C, TENT5A, TNFAIP8, TMT1A, SCAMP1,
FCGR3B, MT1G, EFEMP1, PPP1R3C, COL5A2, NAMPT, PSMD10, RARRES2, TRIM29, FGR, CASP2, MT1HL1, KCNJ15, KRTAP5-8, UNG, EHHADH, LMNB1, GPX2, HMOX2, TYRP1, HLA-F, MME, DKC1, CCL18, AK4,
CLINT1, KIF20A, DUSP2, SRC, CEACAM6, LOXL1, ALDH1A1, SDC1, CA2, CSTB, FMO2, PARP4, OAS2, STK38L, PCMTD2, FMO3, MPO, CYP27B1, CADPS2, ALDH1B1, MT1F, CSF2RB, KCNS3, LYPD3, GBA1LP,
TCTN2, FERMT1, TSC22D2, MFGE8, RIDA, CD82, SLC16A1, VCAN, MARCO, ABCB4, ANKRD10, SOX9, CDC7, TBC1D2B, SPINK2, FSTL1, HMG20B, SERPINB4, UBXN7, PLSCR4, STOM, EIF2S3, MOXD1, IKBKE, EFNB3

Link: https://ncbi.nlm.nih.gov/gene/1727
